# BRD-K52075715_-666_MCF7_6.0_h_10.0_um

Organism: Homo sapiens
Source: Harmonizome dataset LINCS L1000 CMAP Signatures of Differentially Expressed Genes for Small Molecules
Set type: small molecule perturbation
Association: gene-small molecule associations by differential expression of gene following small molecule perturbation
Measurement: gene expression by L1000 assay

Increased expression (11):
HOXB2, SERPINB9, ALDH1A1, ANPEP, AKR1C2, AKR1C3, HERPUD1, HSPA1A, CYP1B1, AKR1C1, PENK

Decreased expression (10):
ADD3, AKAP12, CHRDL1, DNAJC12, EDNRA, FHL1, IGFBP7, MYH11, SYT1, UBE2J1
